Genes Up-Regulated In PC12 Htt-Q74 Vs PC12 Htt-Q23 Upon 96 H Of Induction PMID28499347
Mus musculus, Enrichr library HDSigDB Mouse 2021

Study: PMID:28499347
Set type: gene signatures collected for Huntington's disease research
Resource: https://www.hdinhd.org/

Genes (298):
Ndufv3, Gm2a, Mical2, Dpp7, Spns1, Vnn1, Pah, Scg5, Fam219b, Lancl1, Bdh2, Polr3gl, Serpinf1, Galnt11, Smim14, Slc27a1, Tnfaip8l2, Gpr137b, Kash5, Mat2b, Rragd, Gpr146, Usp18, Mrm1, Derl3,
Nrbp2, Gmpr, Habp4, Rbfox3, Mipol1, Cyb5r3, Trappc6a, Rad52, Ptn, Nrn1, Clu, Gstm7, Fbp2, Sqor, Dele1, Ifitm1, Chchd6, Ldhb, Ephx2, Rhov, Galm, Zfand2a, Afmid, Syn2, Mtus2,
Gstm5, Asah1, Ephx1, Slc48a1, Gpr160, Fuca2, Prkn, Gamt, Ctrb1, Cpq, Hibadh, Kcnip3, Ajuba, Pink1, Phlda2, Snai2, Cdh2, Olfm2, Sumf2, Slc43a1, Cryl1, Rasl11a, Mccc2, Tmem37, Fbxo9,
Tmod4, Ormdl2, Yipf2, Pcolce, Pex5l, Calml4, Epdr1, Fahd2a, Dync2li1, Slc50a1, Gsta13, Ece2, Slc67a1, Ngly1, Nol3, Nppb, Pmm1, Acy3, Jam3, Tmem231, Nob1, Mpnd, Tax1bp3, Ech1, Sirt3,
Wif1, Cryab, Ctsl, Golm1, Pyroxd2, Styxl1, Uba7, Dpep3, Sytl1, Rerg, B4galt3, Mpv17, Septin10, Dnaja3, Araf, Ankrd13d, Ptpra, Lrpap1, Prdx2, Tmem179, Tmem179b, Triqk, Tinagl1, Ppm1j, Ggh,
Slc30a1, Tmem205, Izumo4, Tmed3, Slc7a4, Pxmp4, Pcolce2, Snx32, Krtcap3, Creg1, Tsku, Ctsb, Cd276, Sncg, Ctsd, Txnip, Pnpo, Zdhhc1, Acot1, Abtb1, Mgmt, Serpini1, Wdr45, Arrdc1, Plin5,
Grwd1, Eif4a2, Btbd6, Large2, Alg11, Rabac1, Gas1, Bend6, Coasy, Dipk1a, Filip1l, Mcub, Fam3a, Rpusd4, Htatip2, Ifitm2, Rit1, Cela1, Gabarapl1, Cxcl10, Sod2, Aig1, Htra4, Sfxn5, Paox,
Wfdc1, Tmem102, Irak2, Drc4, Slc5a5, Ghitm, Thnsl2, Sbds, Prdx5, Pnck, Ptdss2, Retsat, Slc25a42, Mgst1, Atpsckmt, Akr1a1, Abhd4, Nqo1, Gstm2, Tst, Slc33a2, Eno3, Cln6, Csad, Sparc,
Armcx6, Macrod1, Slc27a3, Fkbp14, Pinlyp, Gadd45a, Pigt, Klhdc8b, C1qtnf1, Decr1, Rab3d, Slc26a11, Mfge8, Sqstm1, Ppcs, Spag1, L3hypdh, Mx2, Sult1a1, Fbxo36, Bsg, Plbd2, Tcea2, Rgs13, Wbp1,
Nit1, Klhl35, Wnt6, Hsf4, Slc25a23, Nexn, Morn2, Hmgcs2, Sgk1, Aqp11, Smarcd3, Ttll9, Slit2, Ntsr2, Tox, Deaf1, Rab26, Sspn, Tgif1, Cdkn1c, Tango2, Selenos, Plpp1, Fastk, Igfbp6,
Acadvl, Hcst, Mturn, Erlec1, Dhrs11, Nmrk1, Dap, Fez1, Rab3il1, Sgce, Nit2, Hyal1, Uap1l1, Bcam, Osgin1, Sdc2, Pgap4, Mlycd, Clcnkb, Tmem175, Nrn1l, Trim54, Enoph1, Napa, Itm2b,
Npc2, Gstt2, Lrrc52, Rpusd3, Coq8b, Cfd, Olfml3, Tmem176a, Coq8a, Efemp2, Hadh, Bet1l, Stk33, Pcp4, Acot4, Fbxo8, Crym, Il15ra, Ston2, Tcea3, Ifi44l, Hoga1, Cadm2
